Silenced gene: SLC38A7
Species: Homo sapiens
Database: CM4AI KOLF21J CRISPRi Gene Perturbation Atlas, Harmonizome

Up-regulated genes (196):
FAM9C, ARGFX, ALB, TTC22, WFDC13, ZIC2, ADGRG1, RSPH10B, DRC7, C1orf94, TENM1, HEY1, AQP1, LY6G5C, BRDT, SPRR1B, RAB5B, CXCL11, PCDHA3, ASDURF, MPL, KCNA6, IL22RA1, APOA2, FOXA2,
GSC, DAPL1, RNF222, GPR12, SAMD11, PNMA5, GSTA2, PDILT, SMC1A, HHIPL2, TEX13B, DNAJC19, PNPLA8, TMPRSS12, IL17B, HADHA, VWA3A, ZPLD1, NEUROD2, PECAM1, NLRP3, CA6, CLEC18B, MS4A5, SETD4,
ACR, PRND, RAMACL, CHST5, SLC22A24, APOBEC1, PLCZ1, KCNE4, RAB33B, NDUFAF6, KRTAP5-10, SNX2, TNFRSF9, POTEI, IGF1R, SLC34A1, RHBDD2, TNFSF13, SAMD9, SPDYE2B, C3orf22, HTR4, TRPV6, TAS2R1, GSTT4,
CD164, HSD17B13, LRRN1, URAD, ASIC4, SMPD1, CGB7, KAT8, AADACL3, FBXO16, TPPP, NMUR1, CD274, PCDHGB2, TTC36, LAPTM5, MYOG, PAM, BHLHA9, TBX18, PPP2R3A, IFNE, WFDC9, TUBA3E, TMEM238L,
MYEOV, AXDND1, TNFSF15, LEMD2, ACCSL, ERVV-2, OR10A4, STAT5B, CCDC17, TSSK4, DAPK1, LRCH3, INTS7, C20orf202, CFAP206, VXN, GK, CLDN9, PCDHGA4, MSMP, EVI2A, SHANK2, EPHA3, KCNA7, ZDHHC22,
GLYATL2, FNTA, ABCA4, PARG, CSNK2A3, IZUMO4, C5orf46, ASB17, DCDC2B, SLC38A8, FCER1G, JAML, BTN1A1, H2BW1, ERAP2, CXCR6, FOXD1, SIGLEC1, FPR2, TMIGD3, LGALS4, TACR2, SIM1, SPCS3, EBI3,
GJD2, FAM221B, GAST, MICAL1, EXOC1L, TSPAN1, FAF2, CTSS, CILK1, SDSL, ZBTB6, SLC22A10, CLEC2B, TRIP12, B4GALNT2, FOXR1, PCDHGB3, SSBP2, FCN3, FFAR4, ENOX2, SH3GL2, CSF1R, MLC1, NABP2,
TNFRSF6B, ACRBP, SCNN1G, PCDHGA2, PI3, CLIC2, MYMK, OTOP1, NDUFV1, SLC51B, BYSL, LAMB4, WT1, SPINK6, PADI1, PKDREJ, PIF1, LY6G6C, TAS2R10, SH3KBP1, MUC20
